Gene list: Down-regulated Genes In Pons Of ATXN3-dupKI HET Mice GSE117605
Species: Mus musculus
Database: Enrichr library HDSigDB Mouse 2021
Study: GSE117605
Set type: gene signatures collected for Huntington's disease research
Resource: https://www.hdinhd.org/

Genes (1127):
Megf11 Fbxl22 Ncam1 Olfm1 Sh3bgrl3 Med29 Fam221b Rtca Bicra Gstp1 Il33 Hmx2 Grin2a Plagl1 Inka1 Cep290 Kcnj16 Tcf15 Oprm1 Etnppl Ccdc183 Epb41l5 Tg Ss18l2 Mcidas
Tzmp1 Ccdc182 Dcdc2b Setd2 Igf2bp3 Pde6h Dcxr mt-Co2 Chga Gtf3a Rps5 Parp2 Stag1 Cldn11 Gabrr2 Whamm Sbk3 Elob Pcdhga7 Nenf Ptges3 Vkorc1 Sec24b Ptchd1 Hcfc1r1
Zfp2 Alas2 Alkbh7 Ndufs7 Fut9 Sack1d Myocd Nup43 Pcdhb22 Bcl2l15 Psmc4 Dlx6 Mpc2 Slc5a12 Pcgf6 Hsd17b2 Ceacam2 Smarca1 Tspan18 Opn4 Lamtor5 Slc26a1 Crip3 Slc29a3 Il36g
Adgrl4 mt-Cytb Erbin Nufip2 Mlip Rab4a Map1b Prkdc Slc26a3 Mmachc Stk3 H2ac13 Ush2a Dcdc2c Ndnf Cabyr Mageb16 Trmt112 Chchd10 Atn1 Zc3h6 Cmya5 Prdm5 Zbtb20 Ppp3r2
Ndufb7 Rasgef1b Cst3 Myh7 Arhgef33 Spaca6 Tm4sf20 Cibar2 Ifitm10 Abi3bp Tfap2a Ndrg2 Gps2 Golgb1 Rdh5 Cep350 Trpv3 Fhl2 Npas2 Hpcal1 Serpind1 Phykpl Nfia Agbl1 Carmil1
Cnot3 Med21 Ift43 Cdr1 Hoxb6 Grina Fgfr3 Cntn6 Hoxb7 Srm Ift20 Pclo Ndufab1 mt-Nd5 Pdia4 Rpl17 Usp2 Zic5 Exoc4 Leo1 Dkk1 Wfikkn1 Ndufa12 Camk2n2 Ssc5d
Hint1 Itgbl1 Golm2 Gabra6 Sap25 Tpgs1 Rev1 Grpr Clock Dcakd Dap Dmxl2 Hspb6 Rara Camk4 Fa2h Xpa Nefh Serpina10 Slurp1 Zfp36l2 Il16 Nt5dc2 Kcng1 Lpp
Irf6 Npat Sp2 Lamtor3 Sfr1 Dpagt1 Rims2 Alg11 Pdap1 Tmem150a Ccdc15 Ndufaf4 Mdga2 Mki67 Hnf1b Atp11c Rpp40 Cox8a Cfap300 Zfr Desi1 Wbp1 Med26 Mettl21c Cep112
Ndst4 Mrps2 Psmg4 Pms1 Atxn2 Cacna1f Tlcd3a Ubn2 Ltbp1 Coro6 Grin2b Cpa6 Ly6g6e Gjb6 Ybx3 Slc1a2 Diaph3 Ncapg Gng3 Insl5 Klhl10 Ankef1 Pacc1 Pogz Aanat
Omd Hdac9 Arhgap21 Cd180 Mest Crtam Cmtm5 Tmem108 Hif1a Trex1 Neb Xkr4 Tagln2 Ephx4 Pcm1 Rpl14 Ubc Entr1 Asap2 Mmaa B9d2 Dhtkd1 Gdf10 Hlx Ddt
Zdhhc21 Selenom Btla Tex47 Paip2 Qrich1 Cdk12 Cenpi Plekhn1 Idh3g Purg Trir Usp50 Adnp Gucy1a2 Msh4 Spdya Gcm1 Eif3k Spata3 Zfp957 Gigyf2 Neurod2 Cystm1 Rpl19
Glrx5 Rbis Fstl4 Rpl21 Gli3 Kmt5a Ccl11 Ltbp2 Fcer1g Arfgef3 Lsm7 Mrtfb Ptchd4 Lrrc17 Myl9 Gab3 Hspb1 Fam178b Ube2e1 Crebbp Gpr151 Acd Kcnn2 Ino80d Tasl
Ndufc1 Helz Tma7 Cenpv Ep400 Rev3l Il18 Cox6c Triobp Gin1 Rbm33 Plin4 Tomm6 Bmyc Nav2 Ptprd Idi2l Ccdc59 Ankrd34c Snap91 Iqcj Slc35b1 Kmt2c Cops9 Apoa1
Fbrs Ckap2l Hcn1 Rapsn Cript Fam89b Zdhhc22 Ralgapa1 Arg2 Dnah11 Nedd8 Fat3 Lrtm1 Psmc3ip Sfrp5 Rere Acta2 Satb2 Gsdma2 Ttn Iqck Myh4 Aig1 Ctxn3 Kansl1l
Xkr6 Gpr88 Eif4ebp1 Barhl2 Mmrn1 Dlx3 Cdh3 Srgap1 Eif5b Gnai2 Runx2 Dnajc24 Grk1 Pou3f2 Tmem60 Polr2i Cenpf Bnc2 Scmh1 Vstm4 Klf5 Hydin Creb5 Cfap69 Pds5a
Selplg Npl Rras R3hdm2 Xkrx Bsn Npas3 Fgf10 Hsd3b9 Ift70a2 Fth1 Oscar Tyms Chn2 Tmem258 Kmt2e Hmgcs1 Gpr171 Pcdha6 Itpr1 Rpgrip1 Mrpl30 Gpx3 Pabpc5 Osmr
Elof1 Neto2 Nfat5 Rgs1 Cfap47 Gli2 Vcan Wdcp Ankrd29 Foxj3 Dynlrb1 Gabrd C5ar1 Mucl3 Polq Abcc2 Aste1 Syt10 Gabrg3 Snai2 Cntn5 Cdca4 Rad9b Prrc2c Grp
Cbll1 Mmp12 Mast4 Cldn4 Dnajc4 Mymk Ascc3 Gnas Tent2 Cd79a Strn3 Alkbh6 Uqcr10 Vps13b Nrxn1 Naa38 Cramp1 Sorbs2 Ethe1 Pclaf F2rl2 Rpl28 Cep85l Aoc3 Mtx1
Gpr82 Rab5if Pp2d1 Mical2 Nfkbid Mettl23 Cr2 Ccnb1 Rpl36 Rab5a Has2 Spta1 Tbc1d19 Cxcr2 Zfhx3 Ezhip Zfand5 Prdm9 Erfe Il18bp Alms1 Ttyh1 Mrpl34 Rad50 Slc22a8
Atg12 Leng9 Ccdc171 Calb1 Cyp24a1 Npy Onecut2 Rpl4 Ccdc18 Arl8b Knl1 Btbd16 Rpl13 Duoxa1 Naalad2 Pcdh11x Dctd Ppdpf Ccer2 Rinl Gpr87 Lsm1 Mettl27 Zkscan1 Cdkl5
Grn Grik2 Gp1bb Rp9 Cdk6 Uqcrb Stap2 B3gnt5 Evi2 Caap1 Coch Pxk Rnase1 Coro1b Reep6 Lxn Gadd45gip1 Nipbl Tgfa Stx19 Fxyd1 Lst1 Arhgef18 Uimc1 Slc38a6
Igflr1 Fam135a Tm2d1 Pdzd9 Eef1akmt1 Dpcd Snapc3 Kif24 Akap9 Vps37a Brwd3 Abra Aqp6 Mrps6 Nkain4 Rtl1 Alg3 Cryaa Ndufs8 Stard6 Rif1 Arid2 Sap130 Cep76 Pde6a
Pnpla2 Rpp21 Trpc6 Ntsr1 Them4 Msra Bmi1 Hypk Sh3pxd2b Ankrd1 Slc35g2 Eva1b Txlng Scand1 Svep1 Ramp2 Znrf3 Cdkal1 Iscu Aprt Arpp21 Vmac Pde8a Gnat1 Lcp2
Dcc Id3 mt-Nd6 Cdh15 Zfhx4 Nmrk1 Lamp2 Baz2b Ptprq Ankrd12 Ranbp9 Pcbp3 Spag17 Lrrc39 Zcrb1 Septin1 Htr2a Cox7b Ndufaf6 Dexi Cnpy1 Pla2r1 Ppil6 Mrps24 Ccdc169
Pf4 Ppargc1a Dcst1 Apoc1 Runx1t1 Fbrsl1 Rnf180 Rpl32 Cd68 Clec2l Gpr139 Atad2 Fat2 Apbb2 Lrriq1 Spata9 Fbxo4 Rad52 Fmc1 Zfand6 Il12a Ypel3 Glis1 Spa17 Rfx7
Dynll1 Cltc Ccnk Adamts6 Tas1r3 Slc35f4 Penk Vax2 Atf2 Ifitm2 Mustn1 Pmp22 Dst Card19 Bloc1s4 mt-Nd4l Ubald1 Gcnt7 Cenpu Ogn Far2 Uba52 Sycp2 Ankrd34b Hrct1
Sh2d3c Fmn1 Hykk Thoc7 Bola3 Zmat1 Dpm3 Nfkbib Zgrf1 Dao Trpm6 Csnk2b Hsd11b2 Mal Edf1 Adgrv1 Pde6g Fyb2 Nup98 Klk6 Igsf9b Plec Malsu1 Tenm4 Bmpr2
Scml2 Onecut3 Cck Ybx2 Ktn1 Ppp1r17 Pglyrp1 Taok1 Agpat2 Uqcrq Creg1 Dgka Tmprss15 Scx Ntsr2 Hif3a Depdc1b Pcbd2 Qser1 Pdgfa Ankdd1b Tmem150b Lgi4 Pou6f2 Ndst3
Asxl3 P4ha3 Psma2 Cenpx Prpf40a Lysmd2 Ajap1 Selp Nasp Rps19bp1 Prickle4 Akirin2 Ly6g6f Mylk4 Spata7 Ppa2 Cep295nl Nxpe2 Tbck Tmed3 Akap5 Cartpt Fxyd2 Wnk1 Nexn
Mmp13 Gamt Basp1 Lrch3 Fam135b Krtcap2 Zfp14 Gprin3 Unc13d Snx3 Jmjd1c Foxc1 Rpl27 Rnf111 Tacr1 Kcnip3 Camta1 Corin Cisd1 Fcmr Rpl35rt Spata33 Optc Nr2f1 Abhd14a
Rtp3 Scg5 Prxl2a Trim40 Gng13 Bmp2k Zfp37 Cox20 Olig2 Smc3 Csmd1 Il20rb Gabrb1 Palmd Foxq1 Mrpl54 Cacng3 Klf2 Proser1 Gng5 Kcnh5 Rpusd1 Kcna2 Fxyd5 Nr4a2
Nrg3 Ercc1 Sag Mpig6b Cox6a1 Pcsk1n Mybpc3 Efcab5 Onecut1 Crat Nt5c Upf3b Ptrhd1 Lrrc7 Ncor2 Arhgef39 Gstm2 Taf9 Ylpm1 Dhrs3 Ntm Ccdc74a Agt Rorb Arhgdig
Cbln3 Nop10 Cnot4 Filip1l Cd300e Msh5 Plekha5 Papolb Klf12 Mfap3 Bex1 Cisd3 Cbr1 Axin2 Wdr44 Syn3 Cryab Nrxn3 Gde1 Epyc Rps27l Gas2l3 Ncoa6 Lrrc19 Cd72
Myh11 Hspb7 Fer Chic1 Fam193a Zbed6 Rpl18a Bloc1s1 Bri3 H2ac20 Rpl10a Trnp1 Pik3r5 C8g Syne2 Bhlha15 Spag5 Fam186a Gfy Arglu1 Ccdc28b Mcmbp Mbd5 Pop7 Fdx2
Efna2 Raph1 Gatad2b Ctnna3 Rbm38 Elavl4 G6pc3 Morn2 Nabp2 Ptpn22 Cybb Swt1 Cd300lf Prr15l Esrp1 Sema6a Cfap46 Bmp7 Ocstamp Cpa4 Csmd3 Lactbl1 Caps2 Sst Cdh12
Il2 Lrba Rrbp1 Mfsd2a Syne1 Nlgn1 Dzip1 Apc Ciao2b Gabbr2 Wasl Htr2b Usf3 H2bc21 Pyy Otos Pax8 Fign Stac3 Hacd1 Dctpp1 Ppargc1b Cox7a2 Ttc9b Foxf2
Ddi1 Cfap126 S100a8 Lbhd1 Fam50a Ano3 Dmrt3 Gpr4 Wipf3 Lca5l Cfp Prr36 Slc8a1 Rpl27a Yif1b Dtnb Cdk2ap2 Pilrb2 Tox2 Gnaz Comtd1 Gypa Nfix H2ac19 Lsm2
Rbm4 Rasl10a Antkmt Herpud2 Vegfb Catsperz Ndufb8 Pcdhgb1 Ier5l mt-Nd2 Gjb2 Fam20a Polr2c Mrps15 Apex2 Vps25 Fam227b Smad4 Foxd1 Mpp4 Nbeal1 Kmt2a Epx Capzb Pde5a
Hivep3 Elk4 Cd28 Plpp3 Rps20 Scaper Orc6 H2bc14 Zdbf2 Sass6 Gchfr Ppbp Sec24a Bptf Trmt1l Neurod1 Acot13 Higd1b Sox18 Lrrc75a Mgmt Hgs Tmsb10 Sh3rf3 Phf6
Rwdd1 Appl2 Tra2a Gal Muc6 Glis3 Cd248 Hipk2 Pou5f1 Dmd Ankib1 Rtl8a Bambi Zbtb6 Stk32a Tmem160 Kcnh7 Smpx Ndst2 Igfbp7 Gpc6 Nrn1l Tmem82 Dalrd3 Angptl3
Atp1b3 Nf1 Pibf1 Itih3 Slain1 Ccdc3 Map3k7cl Tymp Tcf7 Gfra4 Wdr89 Mthfs Dgkh Gpr75 Sgcd Plp1 Tet2 Fzd3 Fgd4 Cd33 Prdm8 Fam107a Pcgf1 Aff2 Nrk
Marchf11 Cox7c Calca Nsmce4a Tmem35b Ndufaf2 Arid1a Tpm2 Fn1 Ovol1 Rprd2 Gins2 Slc13a1 Epha6 Ep300 C2cd4d Cnksr2 Shc3 Shisal2b Cherp R3hdm1 Shank1 Smap1 Phf14 Creb3l1
Tanc2 Ash1l Atat1 Endog Pcp2 Dpysl2 Pabpc1l Glcci1 Sult1a1 Nrg1 Med30 Hes3 Maml2 Fli1 Pcdhb17 Nefm Mpv17l2 Polr2a Letm2 Tfg Diablo Syn1 Mrpl53 Selenof Exph5
Emcn Ccdc66 Krt28 Efna1 Srgn Sec11c Kcnj10 Pou4f1 Slitrk3 Timm8b Vip Ndufa6 Fau Rpl37rt Cat Nup214 Ankrd17 Fat4 Ppp1r1a Lyrm1 Cep20 Csnk2a2ip Pom121 Zmiz1 Mamld1
Prelid1 Atad2b Rgs19 Baz1a Cep162 Gpr183 Cldn8 Vsig8 Atg10 Idua Hecw1 Rtn4r Ebf1 Nab1 Erc1 S100a11 Lrrc18 Rgcc Ndufv3 Tcp11l1 Arc Brca2 Tsr3 Upf2 Lnpep
Ccnd3 Ptgds
